Silenced gene: TBL3
Species: Homo sapiens
Database: CM4AI KOLF21J CRISPRi Gene Perturbation Atlas, Harmonizome

Up-regulated genes (91):
- ADAM23 (ADAM metallopeptidase domain 23)
- ADCY8 (adenylate cyclase 8)
- ADRA1A (adrenoceptor alpha 1A)
- AKNA (AT-hook transcription factor)
- ANK3 (ankyrin 3)
- AQR (aquarius intron-binding spliceosomal factor)
- BGLAP (bone gamma-carboxyglutamate protein)
- C1GALT1C1 (C1GALT1 specific chaperone 1)
- C3orf49 (chromosome 3 open reading frame 49)
- CASZ1 (castor zinc finger 1)
- CAV2 (caveolin 2)
- CCDC191 (coiled-coil domain containing 191)
- CCDC68 (coiled-coil domain containing 68)
- CDH18 (cadherin 18)
- CFAP161 (cilia and flagella associated protein 161)
- COPA (coat protein complex I subunit alpha)
- CUX1 (cut like homeobox 1)
- CYB561A3 (cytochrome b561 family member A3)
- DIS3 (DIS3 exosome endoribonuclease and 3'-5' exoribonuclease)
- EIF4E3 (eukaryotic translation initiation factor 4E family member 3)
- FBXL6 (F-box and leucine rich repeat protein 6)
- FBXO44 (F-box protein 44)
- GPC5 (glypican 5)
- HDGF (heparin binding growth factor)
- HINT3 (histidine triad nucleotide binding protein 3)
- JOSD2 (Josephin domain containing 2)
- KDM5A (lysine demethylase 5A)
- KIAA0040 (KIAA0040)
- KIF26B (kinesin family member 26B)
- KIF9 (kinesin family member 9)
- KIFC2 (kinesin family member C2)
- KLHL10 (kelch like family member 10)
- LPAR1 (lysophosphatidic acid receptor 1)
- LRTM1 (leucine rich repeat transmembrane protein 1)
- MAFB (MAF bZIP transcription factor B)
- MAN1B1 (mannosidase alpha class 1B member 1)
- MAPK8IP1 (mitogen-activated protein kinase 8 interacting protein 1)
- MYC (MYC proto-oncogene, bHLH transcription factor)
- NFE2L1 (NFE2 like bZIP transcription factor 1)
- NHP2 (NHP2 ribonucleoprotein)
- NMT1 (N-myristoyltransferase 1)
- NUF2 (NUF2 component of NDC80 kinetochore complex)
- OSCAR (osteoclast associated Ig-like receptor)
- PARD6B (par-6 family cell polarity regulator beta)
- PARP16 (poly(ADP-ribose) polymerase family member 16)
- PCTP (phosphatidylcholine transfer protein)
- PDLIM3 (PDZ and LIM domain 3)
- PHC3 (polyhomeotic homolog 3)
- PLD1 (phospholipase D1)
- PLEKHA4 (pleckstrin homology domain containing A4)
- PLXNB2 (plexin B2)
- PM20D2 (peptidase M20 domain containing 2)
- PNMT (phenylethanolamine N-methyltransferase)
- POLR3H (RNA polymerase III subunit H)
- PRKAR2A (protein kinase cAMP-dependent type II regulatory subunit alpha)
- PRKCG (protein kinase C gamma)
- PTP4A3 (protein tyrosine phosphatase 4A3)
- PTPRG (protein tyrosine phosphatase receptor type G)
- RAB37 (RAB37, member RAS oncogene family)
- RBPJL (recombination signal binding protein for immunoglobulin kappa J region like)
- RNASEH1 (ribonuclease H1)
- SACK1G (scaffolding CK1 anchoring protein G)
- SALL1 (spalt like transcription factor 1)
- SIRT4 (sirtuin 4)
- SLC25A53 (solute carrier family 25 member 53)
- SLC2A14 (solute carrier family 2 member 14)
- SLFN12 (schlafen family member 12)
- SMIM1 (small integral membrane protein 1 (Vel blood group))
- SMIM18 (small integral membrane protein 18)
- SORL1 (sortilin related receptor 1)
- SP140L (SP140 like nuclear body protein)
- SPEF2 (sperm flagellar and cilia associated 2)
- SSR1 (signal sequence receptor subunit 1)
- ST3GAL6 (ST3 beta-galactoside alpha-2,3-sialyltransferase 6)
- STRBP (spermatid perinuclear RNA binding protein)
- SYDE1 (synapse defective Rho GTPase activating protein 1)
- TMEM63C (transmembrane protein 63C)
- TMEM8B (transmembrane protein 8B)
- TSPAN18 (tetraspanin 18)
- TSPYL2 (TSPY like 2)
- UNKL (unk like zinc finger)
- WFIKKN1 (WAP, follistatin/kazal, immunoglobulin, kunitz and netrin domain containing 1)
- XIRP2 (xin actin binding repeat containing 2)
- XPO7 (exportin 7)
- YOD1 (YOD1 deubiquitinase)
- ZBTB32 (zinc finger and BTB domain containing 32)
- ZNF143 (zinc finger protein 143)
- ZNF419 (zinc finger protein 419)
- ZNF699 (zinc finger protein 699)
- ZNF75D (zinc finger protein 75D)
- ZNF79 (zinc finger protein 79)
